# CPC004 VCAP 6H-dorsomorphin dihydrochloride-10.0

Organism: Homo sapiens
Source: Enrichr library LINCS L1000 Chem Pert
Set type: genes differentially expressed after treatment with a drug or compound
Resource: https://clue.io/

Up-regulated or higher (120):
- CCND3 (cyclin D3)
- CDKN2A (cyclin dependent kinase inhibitor 2A)
- ADH5 (alcohol dehydrogenase 5 (class III), chi polypeptide)
- MAPKBP1 (mitogen-activated protein kinase binding protein 1)
- IL22RA1 (interleukin 22 receptor subunit alpha 1)
- MTCL1 (microtubule crosslinking factor 1)
- CNOT3 (CCR4-NOT transcription complex subunit 3)
- IGFBP1 (insulin like growth factor binding protein 1)
- FHL2 (four and a half LIM domains 2)
- NRP1 (neuropilin 1)
- ASPH (aspartate beta-hydroxylase)
- PTPRC (protein tyrosine phosphatase receptor type C)
- NIPSNAP1 (nipsnap homolog 1)
- IGF2R (insulin like growth factor 2 receptor)
- PUM3 (pumilio RNA binding family member 3)
- NR4A3 (nuclear receptor subfamily 4 group A member 3)
- CA12 (carbonic anhydrase 12)
- DTNA (dystrobrevin alpha)
- NTRK2 (neurotrophic receptor tyrosine kinase 2)
- AGO2 (argonaute RISC catalytic component 2)
- ATP2A3 (ATPase sarcoplasmic/endoplasmic reticulum Ca2+ transporting 3)
- TOX4 (TOX high mobility group box family member 4)
- CBFA2T2 (CBFA2/RUNX1 partner transcriptional co-repressor 2)
- EHD1 (EH domain containing 1)
- NEMP1 (nuclear envelope integral membrane protein 1)
- AKR1C3 (aldo-keto reductase family 1 member C3)
- ATP2B1 (ATPase plasma membrane Ca2+ transporting 1)
- PLXND1 (plexin D1)
- AGER (advanced glycosylation end-product specific receptor)
- PROM1 (prominin 1)
- IFT81 (intraflagellar transport 81)
- TAF4 (TATA-box binding protein associated factor 4)
- BAHCC1 (BAH domain and coiled-coil containing 1)
- NR2F6 (nuclear receptor subfamily 2 group F member 6)
- ACKR4 (atypical chemokine receptor 4)
- CHML (CHM like Rab escort protein)
- ASCC1 (activating signal cointegrator 1 complex subunit 1)
- IGHM (immunoglobulin heavy constant mu)
- TBC1D1 (TBC1 domain family member 1)
- LMF2 (lipase maturation factor 2)
- BCL10 (BCL10 immune signaling adaptor)
- EPS8L1 (EPS8 signaling adaptor L1)
- ERG (ETS transcription factor ERG)
- CASP1 (caspase 1)
- MAP4K5 (mitogen-activated protein kinase kinase kinase kinase 5)
- ADAMTS8 (ADAM metallopeptidase with thrombospondin type 1 motif 8)
- ARHGAP35 (Rho GTPase activating protein 35)
- TRIM44 (TRIM family member 44)
- KAT6A (lysine acetyltransferase 6A)
- NOP14-AS1 (NOP14 antisense RNA 1)
- ZNF329 (zinc finger protein 329)
- AK2 (adenylate kinase 2)
- GOLGA1 (golgin A1)
- IL16 (interleukin 16)
- ANKRA2 (ankyrin repeat family A member 2)
- NAXD (NAD(P)HX dehydratase)
- IMPG1 (interphotoreceptor matrix proteoglycan 1)
- ITCH (itchy E3 ubiquitin protein ligase)
- ALPG (alkaline phosphatase, germ cell)
- C1QA (complement C1q A chain)
- GTF2H2B (general transcription factor IIH subunit 2B (pseudogene))
- HNRNPA3 (heterogeneous nuclear ribonucleoprotein A3)
- LILRB3 (leukocyte immunoglobulin like receptor B3)
- CPNE3 (copine 3)
- NPM1 (nucleophosmin 1)
- HLA-DMA (major histocompatibility complex, class II, DM alpha)
- EBF2 (EBF transcription factor 2)
- ANKRD10 (ankyrin repeat domain 10)
- PPP1R9A (protein phosphatase 1 regulatory subunit 9A)
- PNOC (prepronociceptin)
- CD163 (CD163 molecule)
- NPHS1 (NPHS1 adhesion molecule, nephrin)
- CCDC91 (coiled-coil domain containing 91)
- STUM (stum, mechanosensory transduction mediator homolog)
- NR2E3 (nuclear receptor subfamily 2 group E member 3)
- PGRMC1 (progesterone receptor membrane component 1)
- BATF (basic leucine zipper ATF-like transcription factor)
- TNFAIP8 (TNF alpha induced protein 8)
- AHCYL2 (adenosylhomocysteinase like 2)
- DSG2 (desmoglein 2)
- JUN (Jun proto-oncogene, AP-1 transcription factor subunit)
- ITGB4 (integrin subunit beta 4)
- FRMD4A (FERM domain containing 4A)
- CHD8 (chromodomain helicase DNA binding protein 8)
- KIF1C (kinesin family member 1C)
- EP400 (E1A binding protein p400)
- FGA (fibrinogen alpha chain)
- CAPN10 (calpain 10)
- AKR7A2 (aldo-keto reductase family 7 member A2)
- IDH2 (isocitrate dehydrogenase (NADP(+)) 2)
- BIK (BCL2 interacting killer)
- AGTR2 (angiotensin II receptor type 2)
- EDEM3 (ER degradation enhancing alpha-mannosidase like protein 3)
- ST8SIA3 (ST8 alpha-N-acetyl-neuraminide alpha-2,8-sialyltransferase 3)
- CNOT8 (CCR4-NOT transcription complex subunit 8)
- COL1A1 (collagen type I alpha 1 chain)
- IFI44L (interferon induced protein 44 like)
- NOTCH1 (notch receptor 1)
- BCKDK (branched chain keto acid dehydrogenase kinase)
- PPP2R5D (protein phosphatase 2 regulatory subunit B'delta)
- KCNMA1 (potassium calcium-activated channel subfamily M alpha 1)
- GOLGB1 (golgin B1)
- LHCGR (luteinizing hormone/choriogonadotropin receptor)
- KCND3 (potassium voltage-gated channel subfamily D member 3)
- RASGRP2 (RAS guanyl releasing protein 2)
- ADCK2 (aarF domain containing kinase 2)
- CLN5 (CLN5 lysosomal BMP synthase)
- ARHGAP28 (Rho GTPase activating protein 28)
- PVR (PVR cell adhesion molecule)
- KNOP1 (lysine rich nucleolar protein 1)
- DPY19L2P2 (DPY19L2 pseudogene 2)
- GTF2I (general transcription factor IIi)
- CLDN7 (claudin 7)
- XBP1 (X-box binding protein 1)
- CMPK1 (cytidine/uridine monophosphate kinase 1)
- DPT (dermatopontin)
- DNPH1 (2'-deoxynucleoside 5'-phosphate N-hydrolase 1)
- NR0B2 (nuclear receptor subfamily 0 group B member 2)
- AMZ2 (archaelysin family metallopeptidase 2)
- CEP72 (centrosomal protein 72)

Down-regulated or lower (88):
- RFX5 (regulatory factor X5)
- C2CD2 (C2 calcium dependent domain containing 2)
- HESX1 (HESX homeobox 1)
- LYRM1 (LYR motif containing 1)
- IFT74 (intraflagellar transport 74)
- COG7 (component of oligomeric golgi complex 7)
- IGHM (immunoglobulin heavy constant mu)
- HOXD10 (homeobox D10)
- GAA (alpha glucosidase)
- ATRN (attractin)
- CHIC2 (cysteine rich hydrophobic domain 2)
- APOBR (apolipoprotein B receptor)
- BLOC1S1 (biogenesis of lysosomal organelles complex 1 subunit 1)
- ANKRD12 (ankyrin repeat domain 12)
- CAPZB (capping actin protein of muscle Z-line subunit beta)
- ZNF451 (zinc finger protein 451)
- DCUN1D4 (defective in cullin neddylation 1 domain containing 4)
- VAT1 (vesicle amine transport 1)
- OXCT1 (3-oxoacid CoA-transferase 1)
- SHB (SH2 domain containing adaptor protein B)
- SKIC2 (SKI2 subunit of superkiller complex)
- NUP210 (nucleoporin 210)
- ALDH6A1 (aldehyde dehydrogenase 6 family member A1)
- DMAC2L (distal membrane arm assembly component 2 like)
- AKT1 (AKT serine/threonine kinase 1)
- AMBN (ameloblastin)
- CLN3 (CLN3 lysosomal/endosomal transmembrane protein, battenin)
- BNC2 (basonuclin zinc finger protein 2)
- BRD4 (bromodomain containing 4)
- CCDC144A (coiled-coil domain containing 144A)
- EED (embryonic ectoderm development)
- BABAM2 (BRISC and BRCA1 A complex member 2)
- CTSE (cathepsin E)
- POLD4 (DNA polymerase delta 4, accessory subunit)
- COASY (Coenzyme A synthase)
- HPRT1 (hypoxanthine phosphoribosyltransferase 1)
- CYLD (CYLD lysine 63 deubiquitinase)
- JADE2 (jade family PHD finger 2)
- ICA1 (islet cell autoantigen 1)
- ATP6V0C (ATPase H+ transporting V0 subunit c)
- HSPH1 (heat shock protein family H (Hsp110) member 1)
- PSMG1 (proteasome assembly chaperone 1)
- CDC42 (cell division cycle 42)
- GPR161 (G protein-coupled receptor 161)
- FOXG1 (forkhead box G1)
- CD84 (CD84 molecule)
- AKR7A3 (aldo-keto reductase family 7 member A3)
- COPB2 (coat protein complex I subunit beta 2)
- HEMK1 (HemK methyltransferase 1, mitochondrial release factors N(5)-glutamine)
- CSNK1G1 (casein kinase 1 gamma 1)
- BCAT1 (branched chain amino acid transaminase 1)
- HRK (harakiri, BCL2 interacting protein)
- CASKIN2 (CASK interacting protein 2)
- ELAVL1 (ELAV like RNA binding protein 1)
- AGK (acylglycerol kinase)
- ACTL8 (actin like 8)
- CNOT4 (CCR4-NOT transcription complex subunit 4)
- LRP10 (LDL receptor related protein 10)
- NOSIP (nitric oxide synthase interacting protein)
- NPY4R (neuropeptide Y receptor Y4)
- SCP2 (sterol carrier protein 2)
- HNRNPH2 (heterogeneous nuclear ribonucleoprotein H2)
- ZNF586 (zinc finger protein 586)
- SEC61A2 (SEC61 translocon subunit alpha 2)
- SESN1 (sestrin 1)
- TPD52L2 (TPD52 like 2)
- COPZ2 (coat protein complex I subunit zeta 2)
- SNHG20 (small nucleolar RNA host gene 20)
- PGRMC1 (progesterone receptor membrane component 1)
- CTSD (cathepsin D)
- ATXN7L1 (ataxin 7 like 1)
- FKBP4 (FKBP prolyl isomerase 4)
- ATP6V1D (ATPase H+ transporting V1 subunit D)
- FERMT2 (FERM domain containing kindlin 2)
- KCNF1 (potassium voltage-gated channel modifier subfamily F member 1)
- CARD10 (caspase recruitment domain family member 10)
- ATP2C1 (ATPase secretory pathway Ca2+ transporting 1)
- ANAPC5 (anaphase promoting complex subunit 5)
- CYP4A11 (cytochrome P450 family 4 subfamily A member 11)
- IQGAP1 (IQ motif containing GTPase activating protein 1)
- EGFR (epidermal growth factor receptor)
- CD81 (CD81 molecule)
- ICAM3 (intercellular adhesion molecule 3)
- DBP (D-box binding PAR bZIP transcription factor)
- HES1 (hes family bHLH transcription factor 1)
- KCNJ13 (potassium inwardly rectifying channel subfamily J member 13)
- VAPB (VAMP associated protein B and C)
- PLS1 (plastin 1)
